# CPC017 MCF7 6H-pkc-412-10.0

Organism: Homo sapiens
Source: Enrichr library LINCS L1000 Chem Pert
Set type: genes differentially expressed after treatment with a drug or compound
Resource: https://clue.io/

Up-regulated or higher (57):
- AAK1 (AP2 associated kinase 1)
- ADAR (adenosine deaminase RNA specific)
- ADH5 (alcohol dehydrogenase 5 (class III), chi polypeptide)
- ADRB3 (adrenoceptor beta 3)
- ALDH18A1 (aldehyde dehydrogenase 18 family member A1)
- APOOL (apolipoprotein O like)
- APPBP2 (amyloid beta precursor protein binding protein 2)
- ARID1A (AT-rich interaction domain 1A)
- ARID5B (AT-rich interaction domain 5B)
- ASCL1 (achaete-scute family bHLH transcription factor 1)
- ATAD2 (ATPase family AAA domain containing 2)
- ATXN2L (ataxin 2 like)
- BTN3A2 (butyrophilin subfamily 3 member A2)
- C6orf15 (chromosome 6 open reading frame 15)
- CARMIL1 (capping protein regulator and myosin 1 linker 1)
- CD47 (CD47 molecule)
- CDC20 (cell division cycle 20)
- CDKN2D (cyclin dependent kinase inhibitor 2D)
- CELF2 (CUGBP Elav-like family member 2)
- CEP68 (centrosomal protein 68)
- CHD4 (chromodomain helicase DNA binding protein 4)
- CLU (clusterin)
- CYTH1 (cytohesin 1)
- DNTTIP2 (deoxynucleotidyltransferase terminal interacting protein 2)
- EDA2R (ectodysplasin A2 receptor)
- EFHC2 (EF-hand domain containing 2)
- EI24 (EI24 autophagy associated transmembrane protein)
- ENSA (endosulfine alpha)
- FMO2 (flavin containing dimethylaniline monoxygenase 2)
- G3BP1 (G3BP stress granule assembly factor 1)
- GABRA4 (gamma-aminobutyric acid type A receptor subunit alpha4)
- GTF2H2B (general transcription factor IIH subunit 2B (pseudogene))
- HDC (histidine decarboxylase)
- HTR5A (5-hydroxytryptamine receptor 5A)
- KDM4B (lysine demethylase 4B)
- KXD1 (KxDL motif containing 1)
- MIA2 (MIA SH3 domain ER export factor 2)
- MISP (mitotic spindle positioning)
- MLN (motilin)
- NALF2 (NALCN channel auxiliary factor 2)
- NCK2 (NCK adaptor protein 2)
- NOLC1 (nucleolar and coiled-body phosphoprotein 1)
- NTRK2 (neurotrophic receptor tyrosine kinase 2)
- ODR4 (odr-4 GPCR localization factor homolog)
- OXA1L (OXA1L mitochondrial inner membrane insertase)
- PSMB10 (proteasome 20S subunit beta 10)
- PSRC1 (proline and serine rich coiled-coil 1)
- RPN1 (ribophorin I)
- SMYD3 (SET and MYND domain containing 3)
- SNX6 (sorting nexin 6)
- STX1A (syntaxin 1A)
- SYK (spleen associated tyrosine kinase)
- SYNE2 (spectrin repeat containing nuclear envelope protein 2)
- TANC2 (tetratricopeptide repeat, ankyrin repeat and coiled-coil containing 2)
- TRIM13 (tripartite motif containing 13)
- WNT7A (Wnt family member 7A)
- WSB2 (WD repeat and SOCS box containing 2)

Down-regulated or lower (44):
- ACSBG1 (acyl-CoA synthetase bubblegum family member 1)
- AGGF1 (angiogenic factor with G-patch and FHA domains 1)
- ANAPC5 (anaphase promoting complex subunit 5)
- AOAH (acyloxyacyl hydrolase)
- AP3S2 (adaptor related protein complex 3 subunit sigma 2)
- ARSD (arylsulfatase D)
- ASGR2 (asialoglycoprotein receptor 2)
- ATP5MG (ATP synthase membrane subunit g)
- ATP6V0A1 (ATPase H+ transporting V0 subunit a1)
- ATP8B2 (ATPase phospholipid transporting 8B2)
- ATRX (ATRX chromatin remodeler)
- BRF2 (BRF2 general transcription factor IIIB subunit)
- BSPRY (B-box and SPRY domain containing)
- BZW1 (basic leucine zipper and W2 domains 1)
- CASC3 (CASC3 exon junction complex subunit)
- CAT (catalase)
- DOP1A (DOP1 leucine zipper like protein A)
- DPY19L2P2 (DPY19L2 pseudogene 2)
- ECPAS (Ecm29 proteasome adaptor and scaffold)
- FERMT2 (FERM domain containing kindlin 2)
- GNG5 (G protein subunit gamma 5)
- GZMB (granzyme B)
- ICAM3 (intercellular adhesion molecule 3)
- IFNA2 (interferon alpha 2)
- IFRD1 (interferon related developmental regulator 1)
- IL16 (interleukin 16)
- IL1R1 (interleukin 1 receptor type 1)
- IQCH (IQ motif containing H)
- ITGB3 (integrin subunit beta 3)
- ITGB4 (integrin subunit beta 4)
- KIAA0319L (KIAA0319 like)
- LAMA1 (laminin subunit alpha 1)
- LDAH (lipid droplet associated hydrolase)
- LST1 (leukocyte specific transcript 1)
- MYO10 (myosin X)
- NPHS1 (NPHS1 adhesion molecule, nephrin)
- NPHS2 (NPHS2 stomatin family member, podocin)
- NREP (neuronal regeneration related protein)
- NUDT21 (nudix hydrolase 21)
- PNMA2 (PNMA family member 2)
- PTPN13 (protein tyrosine phosphatase non-receptor type 13)
- SPAG7 (sperm associated antigen 7)
- TCF20 (transcription factor 20)
- ZFAND5 (zinc finger AN1-type containing 5)
